Gene set: Volasertib_NCI-H1792
Species: Homo sapiens
Database: Harmonizome dataset Tahoe Therapeutics Tahoe 100M Perturbation Atlas
Description: Volasertib perturbation in NCI-H1792 cell line (Tahoe Therapeutics)
Set type: drug perturbation
Association: gene-drug perturbation associations by differential expression of gene following drug perturbation
Measurement: gene expression by RNA-seq

Increased expression (100):
- SOD2 (superoxide dismutase 2)
- SMAD3 (SMAD family member 3)
- NAV2 (neuron navigator 2)
- HIVEP2 (HIVEP zinc finger 2)
- ABTB2 (ankyrin repeat and BTB domain containing 2)
- FNDC3B (fibronectin type III domain containing 3B)
- PRELID2 (PRELI domain containing 2)
- PLOD2 (procollagen-lysine,2-oxoglutarate 5-dioxygenase 2)
- EFNA5 (ephrin A5)
- TRIO (trio Rho guanine nucleotide exchange factor)
- RBMS3 (RNA binding motif single stranded interacting protein 3)
- PCBP2 (poly(rC) binding protein 2)
- RUNX1 (RUNX family transcription factor 1)
- GBE1 (1,4-alpha-glucan branching enzyme 1)
- GRB10 (growth factor receptor bound protein 10)
- FAM13A (family with sequence similarity 13 member A)
- FHIP1A (FHF complex subunit HOOK interacting protein 1A)
- ANKRD28 (ankyrin repeat domain 28)
- FBXL13 (F-box and leucine rich repeat protein 13)
- ABL2 (ABL proto-oncogene 2, non-receptor tyrosine kinase)
- KDM2A (lysine demethylase 2A)
- GLS2 (glutaminase 2)
- GOLGA4 (golgin A4)
- ZNF638 (zinc finger protein 638)
- NFATC2 (nuclear factor of activated T cells 2)
- NHS (NHS actin remodeling regulator)
- ZSWIM6 (zinc finger SWIM-type containing 6)
- ELL2 (elongation factor for RNA polymerase II 2)
- PARP8 (poly(ADP-ribose) polymerase family member 8)
- FAM107B (family with sequence similarity 107 member B)
- EGFR (epidermal growth factor receptor)
- FNIP1 (folliculin interacting protein 1)
- SIPA1L1 (signal induced proliferation associated 1 like 1)
- SLC6A6 (solute carrier family 6 member 6)
- GNGT1 (G protein subunit gamma transducin 1)
- ANO6 (anoctamin 6)
- CCSER1 (coiled-coil serine rich protein 1)
- PIAS2 (protein inhibitor of activated STAT 2)
- P4HA1 (prolyl 4-hydroxylase subunit alpha 1)
- GFPT2 (glutamine--fructose-6-phosphate transaminase 2)
- BACE2 (beta-secretase 2)
- HELZ (helicase with zinc finger)
- PDK3 (pyruvate dehydrogenase kinase 3)
- ZEB1 (zinc finger E-box binding homeobox 1)
- GPHN (gephyrin)
- CRIM1 (cysteine rich transmembrane BMP regulator 1)
- ZNF292 (zinc finger protein 292)
- ESYT2 (extended synaptotagmin 2)
- HDAC9 (histone deacetylase 9)
- PTPRM (protein tyrosine phosphatase receptor type M)
- TAF4B (TATA-box binding protein associated factor 4b)
- PALM2AKAP2 (PALM2 and AKAP2 fusion)
- KMT2C (lysine methyltransferase 2C)
- APP (amyloid beta precursor protein)
- UBR5 (ubiquitin protein ligase E3 component n-recognin 5)
- EEF2 (eukaryotic translation elongation factor 2)
- ARIH1 (ariadne RBR E3 ubiquitin protein ligase 1)
- BHLHE40 (basic helix-loop-helix family member e40)
- RAD51B (RAD51 paralog B)
- LRRC49 (leucine rich repeat containing 49)
- CA12 (carbonic anhydrase 12)
- EZR (ezrin)
- UBA6 (ubiquitin like modifier activating enzyme 6)
- KCNMA1 (potassium calcium-activated channel subfamily M alpha 1)
- MYOF (myoferlin)
- HSP90AB1 (heat shock protein 90 alpha family class B member 1)
- HSP90B1 (heat shock protein 90 beta family member 1)
- ATP2B1 (ATPase plasma membrane Ca2+ transporting 1)
- SAMD4A (sterile alpha motif domain containing 4A)
- BIRC3 (baculoviral IAP repeat containing 3)
- DOCK4 (dedicator of cytokinesis 4)
- CACNA2D3 (calcium voltage-gated channel auxiliary subunit alpha2delta 3)
- HNRNPC (heterogeneous nuclear ribonucleoprotein C)
- USP34 (ubiquitin specific peptidase 34)
- TENT5A (terminal nucleotidyltransferase 5A)
- METTL15 (methyltransferase 15, mitochondrial 12S rRNA N4-cytidine)
- MAP2K1 (mitogen-activated protein kinase kinase 1)
- TBC1D5 (TBC1 domain family member 5)
- ATP13A3 (ATPase 13A3)
- FOSB (FosB proto-oncogene, AP-1 transcription factor subunit)
- NGLY1 (N-glycanase 1)
- LRMDA (leucine rich melanocyte differentiation associated)
- SHB (SH2 domain containing adaptor protein B)
- TMTC2 (transmembrane O-mannosyltransferase targeting cadherins 2)
- NBAS (NBAS subunit of NRZ tethering complex)
- INPP4B (inositol polyphosphate-4-phosphatase type II B)
- APLP2 (amyloid beta precursor like protein 2)
- MYO1B (myosin IB)
- YEATS2 (YEATS domain containing 2)
- HNRNPA1 (heterogeneous nuclear ribonucleoprotein A1)
- SPAG9 (sperm associated antigen 9)
- ALCAM (activated leukocyte cell adhesion molecule)
- RAB1A (RAB1A, member RAS oncogene family)
- ECE1 (endothelin converting enzyme 1)
- NEDD4L (NEDD4 like E3 ubiquitin protein ligase)
- DYRK1A (dual specificity tyrosine phosphorylation regulated kinase 1A)
- ITPR2 (inositol 1,4,5-trisphosphate receptor type 2)
- NAMPT (nicotinamide phosphoribosyltransferase)
- LGALS12 (galectin 12)
- SMYD3 (SET and MYND domain containing 3)

Decreased expression (100):
GAPDH, TMSB10, VIM, FN1, GLCCI1, STC1, PTPN12, FTL, TFPI2, CD55, TIMP1, HMGA2, AKAP12, PTMA, S100A6, IGFBP3, PITPNC1, NRP1, ARHGAP5, DPYD, APBB2, TPT1, LOX, SEMA3A, CLMP,
TFPI, SCD, SERPINE2, RPS19, MTSS1, MAP4K4, TM4SF1, SRGAP1, WSB1, ANXA10, EGR1, NRG1, ANTXR2, PSD3, AKAP13, RPL35A, RASSF8, ZMYND8, EIF1, MT2A, RPLP1, CYP1B1, IFI6, NTN4, NUMB,
RPLP2, ITPR1, TIMP3, RPL37A, CAMK1D, RAB27B, ZFP36L1, BMPR2, RPS8, NDRG1, IL1B, RPS29, RPS21, PRRX1, RPL31, ITGB3, HMGA1, ENO2, S100A10, LGALS1, MSRB3, SNX9, PRSS23, VRK2, SERPINE1,
DNER, ITGA2, OSMR, RPS13, ANK3, SOX4, RPL36, RPS3, SAMD9, PNRC1, RPS12, HLA-B, RPL34, RALA, MECOM, ABCA6, SPRED2, SOS2, CP, BTG1, MARCKS, ADAMTS6, ABCA1, BMERB1, PTGIS
